GSE218879 1 V 2 ACETAMINOPHEN MOUSE
Mus musculus, Enrichr library RummaGEO DrugPerturbations 2025

Study: GSE218879
Set type: genes differentially expressed after treatment with a drug or compound
Resource: https://rummageo.com/

Down-regulated or lower (1106):
4833439L19Rik, Aacs, Aagab, Abcb10, Abcf3, Abhd18, Abhd5, Acad9, Acot11, Acp2, Acsl4, Acsl6, Acsm3, Acsm5, Acy3, Adar, Adat1, Adgrg2, ADH1C, Adra2b, Adsl, Agpat1, Ahr, Ahsa1, Ajuba,
Ak2, Akt1, Alad, Alas1, Alg11, Alg2, Alg8, Alkbh7, Ampd2, Anapc4, Ang, Angel2, Ankrd13d, Ankrd54, Anks4b, Anxa11, Ap3m1, Ap3s2, Ap5b1, Apex2, Aph1a, Apobec2, Aqp11, Arfgap1, Arfgap2,
Arfgap3, Arhgef19, Arl14ep, Arl16, Armc1, Armc8, Arsi, Art4, Asap3, Asb8, Asrgl1, Atf6b, Atg4c, Atic, Atosa, Atpaf1, Atxn3, Atxn7l3b, Axin2, B3galnt2, B3galt6, B4galnt3, B4galt1, B4galt7, Bak1,
Baz1b, Bbs1, Bbs10, Bbs5, Bcat2, Bckdk, Bcl2l12, Bcl2l2, Bcl7a, Bcs1l, Bet1, Bhlha15, Bhmt2, Bid, Bivm, Bloc1s6, Blvrb, Bnip1, Bpnt1, Brat1, Brd3, C2cd4d, Ca5a, Cacfd1, Cacul1,
Calhm2, Calr, Capn10, Casp7, Cbx1, Cbx8, Cc2d1b, Ccdc125, Ccdc127, Ccdc157, Ccdc167, Ccdc25, Ccdc43, Ccdc51, Ccdc66, Ccn5, Ccnd1, Ccnf, Ccnh, Cct6a, Cct8, Cd276, Cdc23, Cdc37l1, Cdc50b,
Cdip1, Cdk18, Cdk4, Cdk7, Cebpg, Celf1, Cenpb, Cep41, Cert1, Cfap418, Chac2, Chad, Chek2, Chfr, Chlsn, Chordc1, Chrna4, Chst13, Ciao3, Cipc, Clcn3, Cldn12, Cldn2, Cldn3, Clic5,
Clstn3, Cnep1r1, Cnot12, Cnot8, Cnpy3, Coa3, Coa4, Coa6, Coa7, Cobl, Cog6, Cog8, Commd5, Cops7a, Cops7b, Coq3, Coq5, Cpa6, Cpeb1, Cpne9, Cpox, Cpped1, Cpsf2, Cpsf6, Cptp,
Crb3, Crebl2, Crebzf, Creld2, Csf1, Csk, Cstf1, Cstf2t, Cul4a, Cxcl12, Cyb5d2, Cyp26a1, Cyp2u1, Cyp7a1, D5Ertd579e, Dand5, Dbnl, Dbp, Dbt, Dclk3, Dclre1a, Dcph1, Dcun1d2, Ddo, Ddx17,
Ddx18, Ddx55, Dennd11, Dennd2d, Depdc7, Dexi, Dffa, Dglucy, Dhdds, Dhodh, Dhx29, Dhx36, Dhx57, Dhx58, Dlg3, Dll4, Dna2, Dnaaf10, Dnah3, Dnaja1, Dnajb11, Dnajc11, Dnajc14, Dnajc28, Dnajc30,
Dnal4, Dok5, Dolk, Dph5, Dtd1, Dtwd1, Dtx3l, Dusp12, Dusp19, DYNLT2, E2f6, Ecsit, Eef1akmt1, Eef2k, Eif1b, Eif2b1, Eif2b3, Eif2b4, Eif2b5, Eif2s1, Eif3j1, Elac1, Elovl6, Elp2, Elp3,
Emc6, Eme2, Endod1, Engase, Entpd7, Hlf, Eral1, Ercc3, Erg28, Erlin1, Esrra, Exd1, Exo5, Exoc3, Exoc8, Exog, Exosc4, Exosc7, Extl1, Fadd, Fads6, Fahd1, Fam185a, Fam20c, Fam219b,
Fam234b, Fam3a, Fam47e, Fam98a, Fam98b, Farsb, Fasn, Fastk, Fastkd1, Fastkd2, Fastkd5, Fbxo22, Fem1a, Fgf1, Fhod1, Fibin, Ficd, Fitm1, Fkbp4, Fktn, Flad1, Fmo1, Fmo2, Fmo5, Fn3krp,
Foxred1, Fpgt, Fra10ac1, Frrs1, Fsaf1, Fubp1, Gabpa, Gabrb3, Galnt11, Galnt4, Gas1, Gatc, Gcc2, Gemin4, Gemin6, Get3, Gfm1, Gga3, Ggt6, Gid8, Glul, Glyctk, Gmppb, Gna14, Gnpnat1,
Golga1, Gopc, Gorasp1, Gosr1, Gpatch11, Gpatch2, Gpatch4, Gpc1, Gps1, Gpsm2, Grb7, Grhl3, Gtf2a1, Gtf2e1, Gtf2h3, Gtf3a, Gtf3c6, Gtpbp10, Gtpbp8, Gypc, Gzf1, H1f0, H1f2, H3c13, Hacd1,
Hacd3, Hand2, Harbi1, Hars2, Hcrtr2, Hdgf, Hdhd2, Hdhd3, Heatr3, Hes6, Hic1, Hjurp, Hnrnpa3, Hnrnpr, Homer2, Hopx, Hpgd, Hps3, Hps5, Hps6, Hs1bp3, Hsdl1, Hspa13, Ice2, Idh3a,
Ido2, Ifi35, Ifih1, Ifrd2, Ift54, Ift70b, Igfals, Igfbp4, Ihh, Ikbke, Il15ra, Il33, Ilf2, Impa1, Inf2, Inhbe, Inmt, Inpp5b, Inpp5j, Ints10, Invs, Ipo11, Ipo13, Ipo8, Ipp,
Iqcc, Iqce, Irak4, Itpa, Ivd, Jagn1, Jmjd4, Kank1, Kank2, Kank4, Kat14, Katnal1, Kbtbd4, Kbtbd8, Kcnj10, Kcnk5, Khdrbs1, KIAA1217, KIAA1614, Mpp1, Kif26b, Kifbp, Kifc3, Sco1, Klc4,
Klhdc7a, Klhl20, Klhl22, Klhl25, Klhl42, Klhl8, Klhl9, Knop1, L2hgdh, L3mbtl3, Lad1, Lamtor1, Lbhd1, Ldb3, Ldlrap1, Lgals8, Lgr5, Lhpp, Lhx2, Lig4, Tgs1, Lipt1, Lman2, Lmnb2, Lmo7,
Lpgat1, Lrrc14, Lrrc2, Lrrc3, Ltap1, Ltbr, LTO1, Luc7l3, Lyrm7, Lyrm9, Lysmd4, Lztr1, Madd, Magt1, Mal2, Map2k6, Marveld1, Mavs, Mblac2, Mcat, Mcfd2, Mcm10, Meak7, Med19, Med22,
Meig1, Mesd, Mettl1, Mettl13, Mettl16, Mettl17, Mettl21a, Mfhas1, Mfsd8, Mgme1, Mid1ip1, Mief2, Mis12, Mitd1, Mkrn2, Mlec, Mlh1, Mllt1, Mlst8, Mlxipl, Mmaa, Mmachc, Mmp19, Mgat1, Mgat2,
Mogs, Mpdz, Mpi, Mpp3, Mppe1, Mpst, Mpv17l, Mpzl2, Mrm2, Mrm3, Mrpl15, Mrpl19, Mrpl3, Mrpl35, Mrpl36, Mrpl39, Mrpl4, Mrpl42, Mrpl43, Mrpl44, Mrpl45, Mrpl50, Mrps18b, Mrps2, Mrps22,
Mrps27, Mrps35, Mrps5, Mrps7, Mrto4, Msantd4, Msl1, Mtg1, Mtif3, Mtrex, Mtrf1, Mtrf1l, Mtrfr, Mtrr, Myorg, N4bp2, Naa20, Nampt, Ncald, Ncbp2, Ndc1, Nde1, Ndufaf4, Necap1, Neil3,
Nek4, Nemf, Nfib, Ngef, Ngrn, Nherf1, Nhlrc1, Nif3l1, Nkap, Nkapl, Nme4, Nme6, Nmnat1, Nmrk1, Noa1, Nol11, Nop2, Npr2, Nprl3, Nr1h3, Nr1h4, Nr1i3, Nr2f2, Nrep, Nrn1,
Ntn3, Nuak2, Nudcd1, Nudcd2, Nudt16l1, Nudt7, Nup35, Nup37, Nup43, Nup54, Nup88, Nxpe2, Oat, Ocel1, Odad3, Ogfod1, Ogt, Olfml1, Olig1, Opa3, Orc3, Orc5, Osbpl1a, Osgepl1, Ostn,
Otub2, Otud6b, Pabpc4l, Pafah2, Pah, Palm, Paqr7, Parp10, Parp11, Parp14, Parp16, Pcbp1, Pcsk4, Pdcl, Pde4a, Pdf, Pdhx, Pdia3, Pdia4, Pdia5, Pdia6, Pdk2, Pdxk, Pdxp, Pdzd11,
Pdzk1, Pelo, Per2, Per3, Pex10, Pex26, Pex5l, Pfkfb1, Pgam5, Pgm3, Pgpep1, Phldb2, Pid1, Pigc, Pigh, Pigs, Pigv, Pigw, Pik3c2b, Pip4p2, Pja1, Pklr, Pla2g15, Plcxd2, Plekhg6,
Pmm2, Pnn, Pno1, Poc1a, Poglut2, Poglut3, Pold2, Poli, Poll, Polr1e, Polr2b, Polr3k, Pomk, Ppa1, Pparg, Ppat, Ppif, Ppil1, Ppil3, Ppp1r14b, Ppp1r37, Ppp1r3b, Preb, Prelid3b, Prkcz,
Prkd2, Prkd3, Prmt3, Prnp, Prodh, Prok1, Prox1, Prpf4, Prr16, Prrc1, Prss8, Psma1, Psmd5, Psmg3, Ptcd2, Ptcd3, Ptges2, Ptgr3, Ptk2b, Ptrh2, Pum3, Pura, Pwp1, Qng1, Qrsl1,
Qtgal, R3hcc1, Rab1a, Rab23, Rab3a, Rab3il1, Rab8a, Rabggta, Rabif, Rabl3, Rad1, Ranbp6, Rangrf, Rap2a, Rars1, Rars2, Rassf6, Rbbp5, Rbbp9, Rbl1, Rbm12, Rbm20, Rbm26, Rbm45, Rcan2,
Rcbtb1, Repin1, Rexo4, Rgs12, Rhbg, Rhobtb3, Ribc1, Rigi, Rint1, Riox2, Ripor2, Rmdn2, Rmdn3, Rnase4, Rnf121, Rnf135, Rnf139, Rnf144b, Rnf145, Rnf181, Rnf185, Rnf26, Rnf34, Rnf41, Rnf6,
Rngtt, Rnpep, Rnpepl1, Rorc, Rpe, Rpl7l1, Rpn1, Rpp25l, Rpp38, Rprd1a, Rprd1b, Rpusd4, Rrp36, Rrp8, Rsrp1, Rtn4ip1, Rtp3, Rwdd4a, S1pr5, Saa4, Saal1, Sar1a, Sbk1, Scamp4, Scfd1,
Scly, Scrn3, Sdf2l1, Sdhaf1, Sdr42e1, Sdr9c7, Sec13, Sec23b, Sec24c, Seh1l, Sema3e, Sema4a, Senp8, Sepsecs, Septin2, Serp1, Serpina10, Serpina9, Sertad3, Sf3a3, Sp5, Sfxn2, Sfxn5, Sgsh, Sh3bp5l,
Sh3rf2, Shisa7, Shld1, Shld2, Shmt1, Shmt2, Shpk, Shprh, Shroom1, Shroom3, Six4, Slc16a11, Slc16a12, Slc16a13, Slc17a3, Slc17a9, Slc1a2, Slc22a3, Gda, Slc25a21, Slc25a38, Slc25a44, Slc25a45, Slc26a1, Slc27a6,
Slc29a1, Slc2a2, Slc2a5, Slc30a5, Slc30a6, Slc31a1, Slc33a1, Slc35a1, Slc35b1, Slc35b4, Slc38a7, Slc38a9, Slc39a13, Slc43a1, Slc46a3, Slc52a2, Sltm, SLX1A, Smad5, Smarca2, Smarcd2, Smim10l1, Smim15, Smpd4, Smug1,
Snap47, Snrnp35, Snrpa, Snw1, Snx11, Snx15, Sord, Sox12, Spag8, Spc24, Spns2, Spout1, Spring1, Spryd4, Sptlc1, Srbd1, Srek1ip1, Srm, Srrt, Srsf1, Ss18, Ssr1, Ssr2, Ssr3, Ssrp1,
St13, St3gal4, Stap1, Stard5, Stbd1, Steap4, Stip1, Stk38, Stoml2, Strip1, Stx17, Stx2, Stxbp6, Sumf2, Swsap1, Sycp1, Taco1, Tada2b, Taf6, Tafazzin, Tardbp, Tbc1d13, Tbc1d7, Tbccd1, Tbcel,
Tbck, Tbl2, Tbrg1, Tbx3, Tcaim, Tcf21, Tcta, Tdp1, Tedc2, Tef, Tefm, Polk, Tfap4, Tfb1m, Tfdp1, Tfg, Tgm1, Thoc5, Thop1, Thrsp, Thtpa, Thumpd3, Tia1, Tigar, Timcc,
Timm21, Timm29, Timmdc1, Tk1, Tlcd5, Tmed2, Tmed3, Tmed8, Tmed9, Tmem101, Tmem126b, Tmem143, Tmem150a, Tmem167, Tmem167b, Tmem177, Tmem18, Tmem186, Tmem209, Tmem230, Tmem25, Tmem250, Tmem254, Tmem268, Tmem33,
Tmem37, Tmem41a, Tmem69, Tmem70, Tmem80, Tmem97, Tmpo, Tmx2, Tnfrsf14, Tnfrsf19, Tnfsf10, Tns3, Tom1l1, Tom1l2, Tomm40, Tomm40l, Tpi1, Tpst1, Tradd, Traf5, Tram1, Trappc13, Triap1, Trim14, Trim21,
Trim26, Trim41, Trim65, Trim7, Triml1, Trmt10c, Trmt1l, Trmt44, Trmt5, Trp53, Trp53inp2, Trpc6, Trub1, Trub2, Tsc22d1, Tsc22d3, Tsen54, Tsku, Tsnax, Tspyl1, Tst, Ttc21b, Ttc39a, Ttc39c, Ttc4,
Ttc7, Ttf1, Tuba8, Tubd1, Tubg1, Tug1, Tusc2, Twnk, Txlng, Txndc5, Tysnd1, Tyw2, Uba5, Ubfd1, Ubl4a, Ublcp1, Ubxn4, Uck1, Ufm1, Ufsp1, Ufsp2, Umps, Unc13a, Uqcc1, Urad,
Uros, Usp2, Usp40, Usp5, Uspl1, Utp6, Vapb, Vhl, Vma12, Vps39, Vps50, Vps52, Wdr11, Wdr18, Wdr55, Wdr5b, Wdr77, Wdr89, Wnt5a, Wnt5b, Xirp1, Xkr8, XNDC1N, Xpo1, Xrcc5,
YAE1, Yars2, Ybey, Yif1a, Yipf2, Yipf5, Yipf6, Zbed4, Zbtb14, Zbtb33, Zbtb7b, Zc3h8, Zcchc24, Zdhhc18, Zer1, Zfc3h1, Zfp128, Zfp146, Zfp2, Zfp207, Zfp219, Zfp260, Zfp276, Zfp322a, Zfp329,
Zfp354a, Zfp41, Zfp414, Zfp422, Zfp445, Zfp46, Zfp467, Zfp503, Zfp518b, Zfp583, Zfp629, Zfp661, Zfp672, Zfp710, Zfp750, Zfp768, Zfp786, Zfyve21, Zkscan7, ZNF174, ZNF213, ZNF251, ZNF280B, ZNF3, ZNF324,
ZNF397, ZNF444, ZNF446, Zranb2, Zscan22, Zswim1
